Set: PTPN14
Species: Homo sapiens
Database: Harmonizome dataset LINCS L1000 CMAP CRISPR Knockout Consensus Signatures
Description: protein tyrosine phosphatase, non-receptor type 14. The protein encoded by this gene is a member of the protein tyrosine phosphatase (PTP) family. PTPs are known to be signaling molecules that regulate a variety of cellular processes including cell growth, differentiation, mitotic cycle, and oncogenic transformation. This PTP contains an N-terminal noncatalytic domain similar to that of band 4.1 superfamily cytoskeleton-associated proteins, which suggested the membrane or cytoskeleton localization of this protein. It appears to regulate lymphatic development in mammals, and a loss of function mutation has been found in a kindred with a lymphedema-choanal atresia. [provided by RefSeq, Sep 2010] (NCBI Entrez Gene Database, 5784)
Link: https://ncbi.nlm.nih.gov/gene/5784
Set type: gene perturbation
Association: gene-gene associations by differential expression of gene A following perturbation of gene B
Measurement: gene expression by L1000 assay

Increased expression (250):
GNAS, SFRP1, S100A10, HOXC6, GREB1, PBX3, PAN2, CRABP2, TACSTD2, RTN2, ATP2A2, ACTA1, GABRP, SYNM, PEG10, HSPB8, XIC, MYBL1, TFF1, SAMD4A, AQP3, KLHL41, CX3CL1, MMP7, FBP1,
ANXA3, HSPA1A, PHLDA1, TTN, PKD1P1, TNNT1, KCNJ16, CRYBG1, WWC1, ZNF512B, NAV2, TBX3, LSM5, USP13, GOLGA8A, COTL1, SORL1, CKM, MYBPC1, ASAP1, MKNK2, XPO7, TNNI1, MYL2, ATAD2,
PLXNB2, TNNC1, RASA4, EHD3, SH3YL1, NIBAN1, SGK1, PDZK1IP1, HMGCS1, GALNT6, STC2, ENO3, SQLE, KLK11, TPBG, CLEC11A, TNNI2, PLK1, CSRP3, STK10, MYH2, MYL1, LYZ, NR2F2, PPM1H,
PDLIM5, SMARCC2, TM4SF1, SERPINA1, PRKCA, PABPC4, PRPF4, NUDT9, ARG2, CXCL12, PLXNA1, CHAC1, ACP3, PEBP1, DHRS2, NPIPA1, AMOTL2, CACNA1D, RRS1, DKK1, TNNC2, FHL1, SMPX, CLIC3, CADM1,
PIK3C2B, TRPS1, MYL11, SOBP, S100A11, SLC2A5, IRAK1, SLC6A14, KRT14, ZYX, SLCO3A1, SIM2, TIMP1, TAOK3, TRIM29, TPM3, PSCA, ADD3, MYL6B, FLII, SUSD4, CCNF, ARHGEF40, SIRT3, ARID1A,
NFIB, PIEZO1, PCBP1, LRP4, KRT15, ROBO1, HNRNPA2B1, TFPI2, STC1, PLIN2, BAZ2A, LDB3, DES, DUOX2, COL16A1, INSR, MATN2, ZNF83, EEF1A2, TFAP2C, MYOT, H1-0, RTN4, RABEP2, MEIS2,
NOLC1, TCAP, GABRE, INHBB, FZD2, TOB1, IFRD2, NDE1, HSP90AB1, EMP2, PTK2, KRT23, IVD, KLK3, CXCL1, ATP2A1, KRT81, KAZN, CX3CR1, H1-10, ATXN7, TRAPPC2, KLK2, FAM120A, PAK1,
KLK10, RFC5, SEZ6L2, CTBP2, HSPH1, OXTR, SCRIB, IKBKE, FOXJ3, FOXM1, AACS, SPRR3, KRT7, NLGN4X, XPNPEP1, MYH7, CHD7, KARS1, ZFPM2, KIF20A, TGFA, HSP90B1, ANXA9, RGS5, PDZK1,
SCUBE2, CSAD, TARP, LAMP5, SPG7, ARGLU1, PLXND1, FARP1, GYS1, ANK2, NBEA, SNX1, EPS8L1, TUFM, NFATC3, EDNRA, MB, AGRN, CRABP1, COQ8A, PCBP2, RET, JAK1, TACC2, HSPA5,
HIP1R, PITX1, MYOZ2, PRR11, FABP4, OGN, IGF1R, AP3D1, OSBPL10, CDV3, ARHGAP6, PTPN3, CARD10, BAG3, HNRNPD, EML4, FLNA, RNF128, SPINT1, HSD17B1, PIK3CD, ACADVL, CTNND2, GPD1L, VPS28

Decreased expression (248):
SSBP2 GNAI1 AKR1C3 SELENOP LTF CHI3L1 HOPX C1S CFH RPS4Y1 PCK1 CP FKBP1B PTP4A1 IQGAP2 ENO2 SLC26A2 CPM UAP1 SCRG1 APOC1 HNRNPL NNMT CLU RNASE1
HPGD RAMP1 FAM30A GALNT1 MT1M PRKACB DEPP1 MCOLN1 SPINK2 VSIG4 FUCA1 EIF5A SLA ATP6V1D CDO1 AKR1C2 IFI6 CYBRD1 ARG1 CHEK2 ITM2A IFI27 CA12 AKR1C1 HPGDS
FTH1 TPST2 SERPINE2 MAOA CCL20 KRAS VCAM1 MYB NINJ2 SERPING1 TMEM106B H1-2 CD14 SPON1 C1R CRYL1 PLA2G2A C1QB SLC26A3 CRIP1 AKR1B10 SOD2 MS4A12 ELOVL5 NAMPT
CD163 HP ADH1C UCHL1 STAT3 MS4A4A CLCN3 NRN1 CLEC3B TIPRL SPRED2 HSD11B1 GPX1 TDO2 TMEM126B LMO3 TMEM47 TSPAN6 P2RY14 CD59 LPAR1 GOLPH3L SELENBP1 COG5 GLOD4
SLC16A1 TNFAIP8 TPSAB1 GSTO1 ATP2B4 UGT2B17 RBM3 SELENOF LST1 JCHAIN FAM162A ENC1 EFHC2 CD34 ADH1B ENPP4 F2RL1 ACOT13 CLCA1 GJA1 AQP8 DCN APOC2 NPC2 ANGPT1
DHDDS GLUL HLA-DQA1 EPHX1 RARRES2 CHKB CAPZA2 GUCY1B1 CD9 GGH RPS5 HCP5 TSPAN13 EIF1AY NUDT11 POLB SSR3 RHOH GFAP PER2 FOLR2 P4HA1 PDP1 LYRM4 HPF1
KIFAP3 ZNF124 PON2 ICAM2 PHACTR1 EGR3 KDM5D CXCL3 HIGD1A SMAD2 TRAF5 RHOB FAR2 MBOAT7 CD164 PLSCR4 C1QA HERPUD1 ABCG1 GTF2A2 LAPTM5 TUBB4A SELENOT COPZ2 ALOX5AP
PSMD10 CD52 ECI2 SATB2 CASP10 FPR1 EMX2 LY96 PLOD2 TMEM14B IER3IP1 METRN CD177 BBOF1 PLPP1 SAMSN1 ITPRID2 FCGBP C1orf54 ZNF226 DNAJB9 HMGB3 FAM3C RCAN2 NDUFS4
PLTP SERPINF1 SPRY1 STOM DUSP1 GMFB ZNHIT1 C4BPA ABCA8 CCN3 KRT20 CTSK MEP1A RNF14 FMO4 COMP SKP1 HLA-B CLIC2 ABCG2 IL13RA2 AHCYL2 PRKAR2B SLC1A3 GUCA2A
CEPT1 MZB1 FAM8A1 SERINC5 DDHD2 GPNMB S100B ORC5 NAT1 GOLIM4 IL7 CCDC85B CFHR2 TMEM168 SH3BGRL MRTFB CD69 AGFG1 GIMAP5 MRPS30 ACKR3 COMMD3 KDELR3
